Set: CAG Length-Dependent Genes In 10 Mon Mouse Cortex PMID26900923
Species: Homo sapiens
Database: Enrichr library HDSigDB Human 2021
Study: PMID:26900923
Set type: gene signatures collected for Huntington's disease research
Resource: https://www.hdinhd.org/

Genes (1674):
TSPAN33, MTERF1, PPP3R1, TPRG1L, SFRP1, APOL3, POGZ, RFC5, TRIP10, GJA1, WFDC3, FBXO21, OXSR1, GJB1, SLC19A3, GPR85, KCNV1, NIF3L1, EFHD1, TAMALIN, TLCD1, NEO1, GABBR1, ABCA2, CTXN1,
SPATA16, VSNL1, MIEN1, BUB3, BRIP1, MYH2, USP47, JOSD1, ARPP21, CSF1, F8, SLC39A2, DGKD, FGF10, NLRC3, CRACD, ANGPTL2, EDIL3, KASH5, PLCB1, ATPSCKMT, TELO2, HHIP, SIRT1, MECP2,
TBC1D20, KCNE5, USP48, SDF4, NTSR2, SV2A, DIS3L2, LRRC74B, SCD, KIAA1671, PCDHGB7, NAT8B, PHTF1, APOD, SLC23A3, PPP1R9B, SRSF12, TUBA8, ZNF296, PPP1R14C, COL20A1, PKIG, NPBWR1, SLITRK5, SAV1,
CYB5R2, SH2D5, CYP4F3, NPLOC4, LIMD2, SMOC2, BFSP2, ARID5B, CYBC1, MAP4K4, TNFRSF8, ENTPD2, GLUL, WSB2, PRKDC, TSPAN7, RASL10A, TMEM63C, EWSR1, AFMID, HLF, CEP164, VASP, ODC1, TMPRSS7,
ARSB, MST1, SEMA5B, INTS7, SEMA3F, ZNF341, C4B_2, ETV1, GOLM1, CADM3, CDH15, ITPKA, DPYSL3, IGFN1, GSTM3, FKBP14, NSDHL, FGFRL1, CCDC71, COG1, CNTFR, RBPJ, SATB1, TM7SF3, ACTA1,
E2F5, CDKN1C, FHOD3, TSPYL4, PPME1, RHOU, RAB40A, TUBB2A, APOL1, RAB11FIP5, MAMLD1, THSD7A, STAC3, L1CAM, TMCC3, FBXL5, SNAP25, TUBB2B, CHRNA10, ADSS2, TADA2B, SERPINE2, CAMKK1, PPP3CA, GFRA2,
ZFHX4, NFE2L3, TSNAX, NAGK, TRIP12, MAPK12, EFHC2, RRP15, BAIAP2, IPCEF1, TBATA, BAZ1A, NIPAL3, KCNJ5, NAPA, SNW1, LYNX1, PAK6, EDNRB, DOC2GP, MAF, CPNE9, MARCHF8, ABHD3, GCNT4,
MSANTD1, KCNIP3, ZFP28, KANSL1, RAB40AL, KCNK13, WDSUB1, CLCN1, H2AZ2, MXRA7, PRKG2, ARRDC2, EPHX1, DDAH1, FXYD5, APOE, SLCO1C1, TRNAU1AP, CYP27A1, ATP11A, KCTD4, TMEM14C, PRPSAP1, LCP1, PTCH2,
DLGAP1, RALY, BTBD17, ASL, ALOX12B, TBC1D22A, RPP14, FGD3, MREG, RGS10, JDP2, CAPN10, ADAM18, BRMS1, NPHP1, DAGLB, ADGRB3, PDAP1, YAP1, SCG5, GRM4, GLDC, PCDHGB6, PKP1, ARFGAP3,
QRFPR, LIX1, TTC7A, TAFA1, SLC16A4, STIMATE, TMC4, FAT4, TMPRSS5, SLITRK3, MFGE8, ANXA5, AP1M1, PLEKHO1, GRIA3, SERPINA3, PAX2, ATP1B2, EPHA10, NUDCD3, PPARA, PCDHGA3, PCNX1, ALLC, RIDA,
DHRS3, ARHGEF39, PGBD5, PAGR1, RIMKLB, INHBA, KCNQ1OT1, NOP14, SIRPG, SLC1A3, DNAI1, FPGT, SENP1, MEGF11, PM20D2, CHRM3, FAT1, CALM3, SPARCL1, HRH3, MSLNL, ZNF740, DDX25, MARCKS, TSPAN18,
RASA4, SYT12, PITPNC1, ZSCAN18, ACVR1C, GSTCD, AMT, ATXN7L1, BRWD1, HSPB3, TMEM14DP, ZNF516, PTPRN2, KCNJ16, FIBIN, NUP133, SLC39A12, H2BC10, NPAT, TMEM165, SLC38A3, NUPR1, HAPLN1, PRADC1, TSPAN5,
PLXND1, CABLES1, TMEM97, SPHKAP, ARL10, MAF1, FAM81A, RGMB, CCDC136, GOSR1, MST1L, TRAIP, SOWAHA, ZNF687, PTDSS2, DDN, ATAT1, GPRASP2, SARAF, SLC6A15, MYO1A, TRIL, LINGO1, OOEP, NTSR1,
FUNDC2, CXXC5, PLEKHN1, FDFT1, CAMKK2, UBA1, ARHGAP10, LCTL, RNASEL, AGPAT5, GSTA3, HP1BP3, LRRN3, CCDC27, AP1S1, S1PR3, EXTL1, ARHGEF15, QDPR, MATN2, SNX4, BAG1, SEMA3A, SLC44A2, PPM1H,
WIPF3, ATG9B, TIMM22, SSC5D, PHTF2, BCAN, PCDHB5, TJP2, TCERG1, PHACTR4, IGSF9B, DGKZ, FAHD2A, SYTL1, SAT2, THBS2, FAM184B, PRCD, ERAP1, IL10RB, KCTD17, TTYH3, CCDC7, TM6SF2, DNASE1L1,
CFAP206, UBE2O, CST3, CLEC18B, FAHD2B, KAT5, TMEM176A, CCDC90B, RASL10B, TMEM8B, H2BC21, HSPA1B, INPP1, ARHGAP4, SNX11, BEAN1, TFR2, MFAP3L, IL17B, GLRA3, GPATCH2L, CAPN5, KCNK1, RGS8, BTBD10,
DLG4, NIBAN1, NAP1L3, GOLT1A, KISS1, RGS4, GSTA2, CBX8, SCAPER, MED12, CHRNB2, KCNJ10, PRKCB, CD164L2, TRPC6, NCAN, RNASEH2B, GDF10, SMPDL3A, CLCN7, KIF16B, GPRASP1, NPC1, ZNF706, CDH8,
HK1, NRN1, SMIM10L1, TMEM14B, JSRP1, ZCCHC12, FOXO4, CYB5R4, CNNM3, VWA1, TMEM210, BAP1, ENHO, TRUB2, PGAM2, OR51E2, EXOC2, DUSP18, CTXND1, PLPP6, SBNO1, TNFRSF13C, AIFM3, TRIM8, SMOX,
POU4F1, AIM2, PPP1R15A, FAHD1, RGS7, MX1, ELOVL7, DDX3X, RTKN2, IGSF9, CDH4, ERN2, MRPS14, KCNS2, WFS1, SCN1B, ANAPC1, TTPA, CA11, RHBDD1, PDP1, CFAP92, PRUNE2, TRIM54, DOK3,
CILK1, MACIR, CHST11, EXOC7, EMC3, BFSP1, BATF3, LDHD, THEM6, TLCD4, LAD1, SCG3, RFLNB, SH3BP1, RASGRP2, PLK5, KIAA1958, CDKL3, CDC45, JAKMIP1, FAM117B, TTC4, CCDC171, COL12A1, CLDN14,
QKI, SH3BGR, METRNL, DCDC2C, SMYD4, SIRPA, SMC2, GPI, ALDH3B2, DHX37, CHL1, GPM6B, POFUT1, RREB1, PABIR2, PPP1R36, PLA2G4B, PLEKHG4, KIF5C, LIN37, FAM163A, PSMB8, ZMPSTE24, NDP, B4GALT5,
PKD1L3, ONECUT2, DCXR, GRK4, CFAP69, ACSS1, TCAP, POLR2A, GRAMD2B, TMEM14EP, MTHFS, DDB1, STRN, MED8, MTSS2, COL5A3, UBTF, ZCCHC18, TATDN2, MRI1, CDYL, JPH4, RDX, MYH4, CMC2,
RBFOX3, RALBP1, KIDINS220, RPH3A, CHRDL1, TLL2, VPS35L, GNAL, FAM120C, RLIM, IL11RA, TSPAN2, ERFE, ESPNL, AK5, STIM1, MEIS1, RUFY3, MAN1C1, GHR, ATXN1L, PCED1A, RASD2, SLC27A3, GPR153,
ZBTB7C, STAT6, PYCARD, IFIT2, CADPS, SORBS2, FANCD2, ST6GALNAC4, CCDC190, MIR22HG, PSMD1, RGS20, SRSF1, DENND1A, TRIM9, GAK, USP11, SERPINH1, PTPDC1, NARF, NCOA1, NEU2, ANKRD63, FERMT2, GOT1,
ADCY2, MAS1, GPX6, AFF4, ADAMTS20, PML, CR1, LBHD2, TBC1D2, TOP3A, ENPP6, CNGA2, CXCL14, LHFPL2, CRHBP, COPS7B, CALM2, AMBRA1, SLC4A11, CTSD, CABLES2, ATG12, RAD18, ABCA8, FGF1,
WNT7B, KIAA0513, TMEM43, DDX5, PSAT1, PIWIL2, ELAC1, TMEM132E, PHKG1, CFAP57, TMEM171, DISP2, BNIP5, MYBL1, DNAJC14, CAT, COL6A2, DAZAP2, APLP2, NECAB2, SLC30A3, CYP4X1, CD6, CSRNP3, TBC1D2B,
FXYD1, TYW5, GPD1L, SLC38A1, LMO1, DUBR, MYH7, ATL3, ADHFE1, PMP22, ACSL6, XPA, RIT2, FUT9, TBKBP1, H2BC4, DEF8, FJX1, KLHL17, MYO1H, ERBB2, HAPLN4, GSTM5, IFT56, CCN2,
SSTR1, MAPK6, CD4, PKD2, PLAGL2, CCDC71L, ACAA2, S100A1, RGS12, HEY1, KLC1, DKKL1, SAMD14, TOB2, MLC1, MYO1E, DMPK, RBP1, WWC1, KCNIP2, ADAMTS13, STAM2, NXN, ZCCHC14, EGLN1,
H2BC7, GNAO1, RASGRP1, CA3, ATAD2B, ARMCX5-GPRASP2, PRSS16, HRK, SLC7A10, DBX2, QSOX1, MFSD6, CDH7, BPIFB4, FLNC, SLC7A8, ASXL3, ARMCX5, CBX4, FKBP2, GNE, PDE8B, ATP1A2, RAD21, STIL,
TCF12, CLPB, CBLB, FADS1, GLUD1, MIGA1, PCDHA7, ADCY3, FTO, MYT1, KIF23, NTRK3, APLN, FLOT2, HSDL1, SLC16A6, POLR2J, GOLGA2, OLFM1, PPP1R1B, GALNT6, TET2, TMEM25, DUSP13B, BAALC,
FGFR3, PPP1R37, ITGA11, H2BC8, RAPGEFL1, LRP1B, STK32C, LUZP2, DNAJC27, PCYT1B, GLIPR2, GNG4, RGL1, DDIT3, ZNF557, GSTA1, PRKCE, POLN, EPM2A, FOLH1, CDH22, CLK3, NPY5R, MME, CEROX1,
DNAJC6, TBC1D22B, ACSBG1, TSPAN11, SAP30L, ITPA, SCN4B, BUB1B-PAK6, RCC1, RD3, PCDH10, TRIM37, DIO3, TTC14, IL12RB1, MID2, AMY1A, SLC6A11, OCM, DGKB, CHRNA4, PIN1, MEI1, HIGD1A, ITGA10,
CYTH1, MCMBP, CABP1, FBXW7, PRRG1, XRRA1, SPCS3, SMARCD3, ANKRD13A, TNFRSF4, SCN7A, PRKCQ, CLCN6, MAGEE1, SELENOW, PROSER1, RCBTB2, TTLL11, ABCD4, PCDHGA9, FAM174C, CDH24, DPY19L1, APOL2, CDH2,
GUCY2GP, DMTF1, ELOA, PLB1, PCSK9, LXN, ATP1B3, ASRGL1, SH3TC2, UBE2G2, FGFR4, GGA2, MYNN, PRKAR1B, WWP2, PDE1C, CAVIN3, SLC15A2, SMYD3, PRPS1, RTN4RL1, ACAT2, FAM13C, MSH2, MCTP2,
MYORG, IL17RB, PSME1, RANBP17, CRYBB3, SLC22A1, MAL, ANKRD23, MASP1, THSD7B, NNAT, GAB4, PLPP2, NPTX2, ITPRID1, AMFR, DDIT4L, PMEPA1, EHBP1, MMD2, TMEM40, ATP2B2, BAG2, SYNC, CCNG1,
SIRPB1, FSBP, MOXD1, STK26, LAMA4, KPTN, TPM1, MERTK, KCNK4, NDRG2, WNT3, OCM2, ADAM23, ISY1-RAB43, GBX2, GSTM2, SHISA4, MLH3, FOXM1, RRM1, MT3, ZBTB1, IPO13, HIPK4, PTTG1IP,
FOLH1B, ALDOC, PCDHGA10, ADARB1, SKAP2, SUV39H1, COPG2, CCDC3, CORO1C, MMP17, KCNC3, CDH10, DLEC1, FECH, IFT20, CHGB, VHL, TGM3, DCLK2, SFN, PAFAH1B3, TMEM231, MACROD1, MX2, DIXDC1,
ARR3, RPS6KA2, SLC7A4, ADCYAP1, GSTA5, CHGA, PCDHA9, MYO16, CYP4F12, ADAM33, ARHGEF10, MCTP1, BOK, SLC45A3, CFAP300, ISYNA1, NPY, GABRD, FBXW12, ASPNAT, NOPCHAP1, ST3GAL4, STARD3, CIDEA, MET,
POLE, ERCC3, VSIG2, RNF130, ANKRD13B, TERF1, GNS, TLK1, SDF2L1, ATP6V0A1, CHM, NUP93, TTLL3, ARHGEF25, FARP1, SEMA3E, RC3H2, TMEFF2, ANTXR2, SEMA7A, BCKDHB, CALM1, DOCK9, VIP, HNRNPL,
FNIP2, FTH1, ACRBP, AGMAT, AKT2, PFKL, GPR37L1, NCBP2AS2, JMJD7-PLA2G4B, SCRN3, HMG20A, GRIN2C, GLT8D2, FNDC3B, TRO, C2CD4C, CITED2, ACY3, SH3YL1, CYP2G1P, CEP120, AHCYL1, SLAMF8, NEFM, C4A,
CMBL, TPPP, EPOR, CPOX, TESC, MYL6B, PCDH15, EML1, CR1L, MYOM3, NDRG3, FBN1, MS4A1, MDGA1, IQCJ-SCHIP1, PCDHA10, NDE1, LDHB, SLC14A1, SGSH, EN2, SCART1, SORT1, HERC6, SCRN1,
HRAS, FRZB, CEP83, HACE1, XAF1, POLR2J2, NGEF, CBR3, GAB2, R3HDM1, DCC, FAM43A, LRATD1, ERC2, SEMA4A, KIF1A, NIBAN3, KCNA1, MCTS1, DNAI4, PID1, PIP5KL1, EMD, ITIH3, SMC1A,
RGS13, ROBO2, CAV2, AVP, ENPP3, NTNG2, SPP2, PCDH11X, CLEC18C, SS18L1, KLHDC7A, TMEM192, LAMP5, FGF9, SFRP5, AMY2A, IAH1, NLRP6, ATG2B, CPLX3, MTDH, MIDEAS, MYBPC3, CHD3, VDR,
PLPP3, RBP4, TBCE, S1PR1, CHST2, EPOP, H2BC5, OPRK1, DRC11L, WNK4, KISS1R, C4B, RPL23A, PRMT8, ELAVL3, CNTN6, SBF2, FAM219B, PTPN5, PRKACB, ANKFY1, NFYA, ELOVL1, TTC9B, PLA2G7,
TMEM14A, ETNK2, FAH, SMOC1, NPTN, KCTD15, SEC14L2, CHTF18, PLD3, DENND2B, TPRN, PLCH1, POLR2J3, CHDH, GRK6, MYBPC1, CAMK2N1, ZGLP1, RPL27A, RAPGEF6, CAP2, CCKBR, CARHSP1, EFHD2, ITGA9,
PPEF1, NANOS2, PENK, TSPAN12, SULF1, LIN28B, GLUD2, EVC, DPYSL5, ADAMTSL2, LPL, GPCPD1, NTAQ1, PRDM8, CA12, CA10, TRAK2, STAC2, RNF115, HNRNPR, PLEKHO2, NRXN3, METRN, SEMA6A, GPR83,
OSBPL5, PCDH11Y, RBM12, CHN1, ATG9A, ADGRG2, PDE8A, CIAO3, ZBTB39, GAL3ST3, DEPP1, DPP10, FAM24A, DUSP14, SLC30A2, TTC7B, HTT, SEPHS1, DGKA, LCAT, CAMKV, MAGED2, TMEM196, DMP1, PRR5L,
PER3, IRF7, SERF2, CLEC11A, ISLR2, APOO, TMEM234, SPA17, THRSP, SORCS3, CPLX2, LRIG1, MGLL, SEPTIN5, LIN7B, NECAB3, FUS, ASPG, P2RX7, FAM24B, LRRC32, SYNE4, CYP46A1, AP3S1, CSDC2,
CYP2J2, LY6D, ITPKB, RAPGEF1, CDH18, TRIM32, PHLDA3, DLX4, SEC61A1, PNMA3, PPP6R1, THAP1, GDI1, HAUS3, PEG13, ALDH1L1, C7, H2BC11, NUDT3, MAST1, GFY, RASD1, HPCAL1, TPX2, HCN3,
CHIA, CLIP3, CPNE5, SLC25A37, SCUBE1, PNRC2, NELL1, LRTM2, ENC1, CEP152, FAM124A, AP1G2, AGT, RASGEF1C, PDIA5, DUSP7, ZNF275, MIR100HG, KMT5B, RABGAP1, RYR1, WT1, PIP5K1B, TAL1, ABCA1,
GID4, SLC25A18, SLC1A6, ANLN, ALDH7A1, BBLN, XK, CPNE2, MYH1, DAB1, PASK, POP5, TP53I11, LARGE1, AK2, CAMK2A, GRID2, ITGB4, WDR62, THPO, PTPA, ZMYND8, PRRT2, ABLIM2, SCN5A,
KIZ, SST, ZFPM1, TAF4B, KCTD1, OTUD7B, SUSD2, HIRA, DRC3, HOOK2, ARMCX1, RGSL1, HSPA1A, SYT10, SEBOX, TRPC1, SYNPO, LETM2, ZFAND2A, GSTM1, KCNC1, NBEA, METTL17, CATIP, FADS2,
HABP4, PAQR7, PKHD1L1, CENPL, BBX, SLC28A1, WNT10B, CAPN12, SLC4A4, ARMCX4, TNNI1, TNNC1, PCSK2, PRXL2A, OAF, DDHD1, TMC3, ABCA7, EIPR1, ABR, COA8, SERTAD2, ENKUR, ANAPC5, P4HA3,
JAKMIP3, CSMD3, FAM107A, GDPD5, RSPO2, MYL4, EPHX2, MAT2B, SPOCK3, TPH2, FEM1A, PIK3CD, ZNF592, TMEM278, PHF20, EPC1, ZHX1, RBFOX1, CPNE8, RUBCN, CLEC18A, FANCC, ACOT7, CYP4F11, ALOXE3,
ITK, RDH10, PPP4R4, PAK1, LGALS8, CDK5R1, FKBP1B, XPO6, ASPRV1, ACTR1B, PLEKHM3, FUT8, TSPYL5, AGA, ZBTB4, ALDH1L2, AKAP5, MMP15, APOL4, AMY1C, NALCN, GM2A, CHI3L1, EVC2, PARP12,
ISOC1, SERTM1, EDEM1, CCDC85A, RAMP1, ANKRD27, SIPA1L1, SLC1A2, DESI1, INSM1, MIR124-1HG, PIK3R4, DDHD2, TGS1, CHST1, GPD1, MTA3, TCP11L2, LEMD1, PLXNB3, RFFL, CYB5B, NLK, GCLC, TMEM91,
SYNPR, GRM3, SCHIP1, HPN, KIF22, SLC35C1, RIOK1, ECHDC2, OGA, SEPTIN7, NAT8, FAM53C, CERT1, CD82, TRPV2, ACAA1, VPS11, TPK1, USP25, RAF1, ARPP19, SLC25A41, WIZ, SF3B3, HGSNAT,
ADA, CINP, ATP6V1C2, PCDHGA11, RNF31, RASGRF1, CYP4F2, NUTF2, KLHL5, IL33, FZD10-AS1, SEC14L1, PALLD, RILPL1, TTYH1, CRACDL, KIF17, DCLK1, ASAH1, RASGRF2, ARRDC1, TCTN2, DHCR7, BCL2L11, TCF7,
DHRS1, DGKE, SLA2, ADAM8, MDFIC2, DDX3Y, RAB5B, ODAD3, CORO7, MED9, NPL, KLHL1, GPD2, SEMA4D, ISY1, CHEK1, TP53, SARDH, IRGM, TTL, VAMP1, TMEM141, CEP135, MAPK4, NACAD,
MARCHF1, DGAT2L6, AMY1B, HTR5A, RASA4B, OLFML2B, ARL5C, SNX12, CDK16, SLC9A5, CX3CL1, TMEM114, EPS8, STARD10, SMPD4, CXXC4, HDDC3, ANKRD44, ONECUT1, ATAD2, OTOP2, CATSPERG, CRIP2, ACSL3, RNF180,
H2BC6, LINGO3, TMEM47, RIN1, SSPOP, PHC1, KALRN, OR4D1, GNG11, PIM1, KCNJ9, KCNH4, SFXN5, TANK, TRAF6, RXFP2, PDZRN4, PANK1, UBE2QL1, SFMBT2, TMEM200C, PRDX6, ZNF488, TST, ZNF764,
ZNF558, EMILIN2, YIPF1, DNAJC10, ACSS2, MAPK8IP2, PCP4L1, FAM149A, PKD2L1, BRK1, HJV, RIC8A, INF2, RPA3, ANAPC2, MTPN, WDR59, NRSN1, CHML, RBMS1, RHOBTB2, PCDH9, BMP1, SLC25A34, COL17A1,
NCS1, VPS8, MGRN1, CLU, EYA4, LYNX1-SLURP2, RSPO3, GNA11, DIRAS2, GSG1L, AMY2B, ISCA1, OBSCN, SPAG5, MAN1B1, MED23, CA2, SLC2A9, ATP8B5P, MAP6D1, TMEM131L, DCDC2, IGSF10, GNPTAB, EVI2A,
FLII, FRY, CD302, EFNB2, ACOX3, RASGEF1B, MICOS10-NBL1, TAOK3, ARL4C, SND1, PLA2G5, GUCY1A1, PTGDR2, SPSB1, ABHD6, TRMT2B, TWF2, SLC26A11, PTN, CAMK2B, HTRA1, UNC13D, SLC39A10, PRSS23, DRC4,
ABL1, DENND4A, SERPINB6, LAMA2, RRAGD, TTC17, YWHAH, LRIG2, COG5, PPP1R1A, CACNG3, CEP170, EDA2R, CROT, DCBLD2, GART, KIF3C, NUDT4, AFAP1L1, MSMO1, STARD8, IGSF11, ANKRD35, TIMP4, VAT1L,
TTC9, MTURN, MYOD1, TMPRSS6, MOB3B, SLC17A7, PLD2, PHF2, HOPX, ZNF503, DBNDD1, CENPW, TYRO3, ADNP, CARTPT, LRRN1, MTRFR, MNT, PTPN20, ELL3, CRMP1, NBL1, CPE, POLR3B, ATP10B,
MYO1C, COQ8B, CLVS2, RAB40B, LIPG, VASH1, LGI4, TMEM268, EPHA4, STXBP2, ENOX2, BEX4, MYH6, PRXL2B, DCDC2B, PLEKHA2, NRN1L, PRKCA, PARP4, INSL5, PTPRVP, OTOF, FGF3, EVA1A
